Gene list: CPC011 VCAP 24H-orlistat-10.0
Species: Homo sapiens
Database: Enrichr library LINCS L1000 Chem Pert
Set type: genes differentially expressed after treatment with a drug or compound
Resource: https://clue.io/

Up-regulated or higher (98):
ABHD5, ABL1, ACSL5, ADCY9, ADH5, AIPL1, ANAPC5, API5, APPBP2, ARHGAP28, ATP9A, BACE2, BATF, BAX, BAZ2A, BCAT1, BHLHE40, C6orf47, CA12, CACYBP, CASQ2, CBFA2T2, CBLB, CDC14B, CDC20,
CDC42, CDHR1, CDK2, CDS2, CFAP45, CHMP2B, CHRDL1, CHRND, CIZ1, CLCN7, CLEC7A, CLPX, CLTA, CPNE1, CR2, CRISP1, CRISP3, CRK, DICER1, DLGAP1, DNAJC9, DSG2, EDDM3B, EHMT1, EIF1AX,
ENPP1, EP400, EPPK1, EPRS1, ERLIN1, ETS2, FERMT2, FUT9, GHR, GMNN, GNB5, GPR12, GPR135, HTR5A, KARS1, KCNF1, KLHL27, LMX1B, MOG, MPP3, MSH6, MVB12B, NAXD, NIPSNAP1, NOTCH1,
NPRL3, NTRK2, P2RY13, PAFAH1B1, PCNX4, PGRMC1, POLR1HASP, PROS1, PTGER4, RADX, RPL39L, SCAND1, SEC61A2, SLC2A6, SNTB2, SPAG7, SPP1, STXBP1, TEDC2, TENT4A, TRIM2, ZRSR2, ZZEF1

Down-regulated or lower (50):
- AP2B1 (adaptor related protein complex 2 subunit beta 1)
- WBP1L (WW domain binding protein 1 like)
- BMAL1 (basic helix-loop-helix ARNT like 1)
- FBLN2 (fibulin 2)
- DUSP3 (dual specificity phosphatase 3)
- LHCGR (luteinizing hormone/choriogonadotropin receptor)
- UBR7 (ubiquitin protein ligase E3 component n-recognin 7)
- CALM1 (calmodulin 1)
- IL17RC (interleukin 17 receptor C)
- CENPN (centromere protein N)
- NR4A2 (nuclear receptor subfamily 4 group A member 2)
- HAVCR1 (hepatitis A virus cellular receptor 1)
- COPZ2 (coat protein complex I subunit zeta 2)
- TADA3 (transcriptional adaptor 3)
- ADGRE3 (adhesion G protein-coupled receptor E3)
- FGF14 (fibroblast growth factor 14)
- PPP2R5D (protein phosphatase 2 regulatory subunit B'delta)
- REX1BD (required for excision 1-B domain containing)
- ARHGAP26 (Rho GTPase activating protein 26)
- NRSN2 (neurensin 2)
- PTMA (prothymosin alpha)
- CRYZ (crystallin zeta)
- ADSS2 (adenylosuccinate synthase 2)
- LPCAT3 (lysophosphatidylcholine acyltransferase 3)
- AGGF1 (angiogenic factor with G-patch and FHA domains 1)
- PAPPA2 (pappalysin 2)
- PAK4 (p21 (RAC1) activated kinase 4)
- TMEM267 (transmembrane protein 267)
- ARPC2 (actin related protein 2/3 complex subunit 2)
- EID1 (EP300 interacting inhibitor of differentiation 1)
- APEH (acylaminoacyl-peptide hydrolase)
- CAPZB (capping actin protein of muscle Z-line subunit beta)
- AMD1 (adenosylmethionine decarboxylase 1)
- AURKA (aurora kinase A)
- ADM (adrenomedullin)
- TRPM3 (transient receptor potential cation channel subfamily M member 3)
- HADHB (hydroxyacyl-CoA dehydrogenase trifunctional multienzyme complex subunit beta)
- INVS (inversin)
- CTRL (chymotrypsin like)
- CD86 (CD86 molecule)
- CYLD (CYLD lysine 63 deubiquitinase)
- DTNA (dystrobrevin alpha)
- ACTL6B (actin like 6B)
- ACO2 (aconitase 2)
- ITGB3 (integrin subunit beta 3)
- RNF34 (ring finger protein 34)
- BLOC1S1 (biogenesis of lysosomal organelles complex 1 subunit 1)
- LAGE3 (L antigen family member 3)
- NRP1 (neuropilin 1)
- ESR1 (estrogen receptor 1)
